Organism: Homo sapiens
Source: Enrichr library LINCS L1000 Chem Pert
Set type: genes differentially expressed after treatment with a drug or compound
Resource: https://clue.io/

Up-regulated or higher (39):
PIGF, LDB3, ZNF783, ARHGAP35, TBC1D1, ZSCAN12, ANGPT2, CDK10, PPFIBP2, LRBA, ZNF79, ZNF821, C5, SRCAP, NCR3, ECEL1, LSM14A, MTMR7, ZNHIT2, ZNF83, INF2, EPAS1, PIN1P1, MAP2K2, GNB5,
BAZ2A, ZNHIT3, BCLAF1, CEP57, PPP2R5D, CHRDL1, FPGS, ZNF787, ZNHIT6, CLCNKB, ARHGAP33, GGCX, ATP2A3, EN1

Down-regulated or lower (33):
- ABHD2 (abhydrolase domain containing 2, acylglycerol lipase)
- ALDH6A1 (aldehyde dehydrogenase 6 family member A1)
- ANKRD2 (ankyrin repeat domain 2)
- ANO2 (anoctamin 2)
- ATG3 (autophagy related 3)
- AXIN1 (axin 1)
- B3GALT1 (beta-1,3-galactosyltransferase 1)
- CACNA1I (calcium voltage-gated channel subunit alpha1 I)
- CASKIN2 (CASK interacting protein 2)
- CCL18 (C-C motif chemokine ligand 18)
- CD86 (CD86 molecule)
- CD8A (CD8 subunit alpha)
- CHRNG (cholinergic receptor nicotinic gamma subunit)
- CIB2 (calcium and integrin binding family member 2)
- DKC1 (dyskerin pseudouridine synthase 1)
- DSP (desmoplakin)
- DUSP1 (dual specificity phosphatase 1)
- EFCAB14 (EF-hand calcium binding domain 14)
- ELK4 (ETS transcription factor ELK4)
- ELOC (elongin C)
- GPD2 (glycerol-3-phosphate dehydrogenase 2)
- IPO13 (importin 13)
- JADE2 (jade family PHD finger 2)
- KRT5 (keratin 5)
- LAMB4 (laminin subunit beta 4)
- NALF2 (NALCN channel auxiliary factor 2)
- PAPPA2 (pappalysin 2)
- PARP2 (poly(ADP-ribose) polymerase 2)
- SATB1 (SATB homeobox 1)
- SHB (SH2 domain containing adaptor protein B)
- SLC26A1 (solute carrier family 26 member 1)
- TIPARP (TCDD inducible poly(ADP-ribose) polymerase)
- TMT1A (thiol methyltransferase 1A)

Set: CPC014 HCC515 6H-BRD-U04166717-10.0
